Organism: Homo sapiens
Source: ChEA3 benchmark signatures
Content: genes that go up after a single transcription factor is knocked out, knocked down or overexpressed (GEO study)

Genes (346):
CRIM1 RPL11 TOP2A LPCAT1 RPN1 KTN1 TTC3 KRT18 LPGAT1 BTBD1 APP CUL4B EGFR SMCHD1 EEF1A1 TXNIP MFGE8 SOD2 RPL5 RSF1 DNAJC10 CCAR1 MT-ND1 ZFR RPL38
SRSF5 XRCC5 UBB KIF13A RSL1D1 RPLP0 PLOD2 SRPK1 KRR1 PRKCA TMTC3 RPL14 CALR UHMK1 BRWD3 ZNF644 PPM1G HNRNPA1 FMR1 COL18A1 SUPT5H HSP90AB1 RDX ZPR1 MAN2A1
THBS1 TPT1 EIF2S2 SPCS3 ATP2B1 IL13RA1 AFAP1L2 MTRNR2L8 SEPTIN7 EEF2 TAX1BP1 RPL22 ADIPOR1 SRSF6 MATR3 PDCD6IP MORF4L1 ATRX MYO10 BCL2L1 MT-ND2 DST MT-CYB TNS3 RPL8
CALU CHORDC1 AHCYL1 RRM2 RACK1 PRRC2C SMARCA1 ACTR2 PON2 RPL9P8 PHF14 MT-ND6 THAP12 ITGAV SUPT16H PADI2 HOXC10 TUBA1A RPS27A BCLAF1 CCT7 MAGED2 RPL37 GOLGA8A PHF3
ANKRD17 RPSA MT-ND5 GOLGB1 LRP8 EEF1B2 PGM2L1 PPT1 RPS3 TPP1 JAK1 RGPD6 REEP3 REEP5 RARS1 HSPA5 SEPTIN6 RPL23 TGFBR2 SMC6 GDI1 RPL7L1 SLC5A3 RPL6 HNRNPC
CTNNB1 NUCLEOLIN AFF4 CDC25B KRT8 MYL6 PRP4K RAD50 MCL1 MTND2P28 TRAM1 ATP11B TARS1 TXNDC12 EI24 SSB RPL27A PAFAH1B2 TM9SF3 EEF1G ALCAM COPB2 CAMSAP2 TJP1 HNRNPU
EPB41L2 SSR3 PHC3 RPS20 MAP3K2 RPS10 GJA1 HMGA2 SREK1 SRP14 HEG1 EIF3H ASNS UBAP2L TPR S100A6 PDIA3 YWHAZ FTL SSR1 EIF6 PPP1R12A SMG1 RPL30 SMAD3
LSM14A OGA EIF2S3 PLEC RPL26 SERPINE1 FAM3C NCEH1 IGFBP7 HSPD1 RPS27 LUC7L3 HNRNPR CCT5 SKIL ATAD2 NASP SETD5 RPS6 RPL35 ADAM10 MAVS NFAT5 GTF2IP1 EIF4A2
RPS4X OCRL CBX5 DDX21 NID1 DDX6 TPM1 ITM2B LRP11 CCPG1 DLGAP5 HNRNPDL RAB6A DDX17 RPL29 HTATSF1 ERBIN RPS15A ATF4 CSNK1A1 RPS24 CDK6 CTR9 GARS1 EIF3C
TRIP12 EML4 LAMP2 KIAA1191 STT3B IL6ST MDM2 MORF4L2 IGFBP4 SYNPO PNN PTPN11 PKN2 TWSG1 EIF4EBP2 IGF2BP2 MKI67 MCM7 TM9SF4 RPS11 IPO8 SEMA3A EPRS1 CARS1 XIAP
HDAC2 TSPAN3 HNRNPH1 SLC30A9 HSPH1 SPTAN1 SLC7A5 SGPL1 CKAP5 RAP1B SEPTIN9 CCNL2 RPL4 RPL7A USO1 ODF2L STIP1 LCOR TLK1 RBM39 ATP2A2 AKAP9 HECTD1 YWHAQ STAG2
FTH1P15 SERBP1 RPL15 MMP2 TMED2 SET CD47 RPS3A MAP4K4 GLYR1 YWHAE AKAP12 SRRM2 EIF4G2 DNAJC13 NCKAP1 LARP1 WNK1 RPL35A MYO6 RPL7 MT-ND3 RPS17 PLK2 ZCRB1
RPS18 ZMIZ1 PHF6 G3BP2 VAMP3 FUS RSL24D1 PTBP3 GOLM2 HNRNPA2B1 SF3B1 TOMM5 RANBP2 NIPBL DYNC1H1 SLC25A21 HSP90AA1 NACA IPO7 HDLBP SEMA3C NONO ZNF146 SYNE2 TNRC6A
EID1 UBE2V2 GLO1 GABARAP CNBP RC3H2 EIF3J UBC PRSS23 ANP32A BTN3A3 ADAR TMEM167A KIF3B ARCN1 STMN1 CALM2 GOLGA4 HSPA8 H3-3B LPCAT2

Experiment: KLF10 SIRNA PANC1 HUMAN GSE90566 RNASEQ UP
